Set: LJP008 PC3 24H-(+)-JQ1-0.12
Species: Homo sapiens
Database: Enrichr library LINCS L1000 Chem Pert
Set type: genes differentially expressed after treatment with a drug or compound
Resource: https://clue.io/

Up-regulated or higher (90):
- POLG2 (DNA polymerase gamma 2, accessory subunit)
- CXCL13 (C-X-C motif chemokine ligand 13)
- SPINK2 (serine peptidase inhibitor Kazal type 2)
- STOM (stomatin)
- DACH1 (dachshund family transcription factor 1)
- PALLD (palladin, cytoskeletal associated protein)
- STXBP1 (syntaxin binding protein 1)
- H2BC6 (H2B clustered histone 6)
- PRKAR2B (protein kinase cAMP-dependent type II regulatory subunit beta)
- TUFT1 (tuftelin 1)
- RGS2 (regulator of G protein signaling 2)
- CRISPLD2 (cysteine rich secretory protein LCCL domain containing 2)
- MXRA7 (matrix remodeling associated 7)
- SERPINB1 (serpin family B member 1)
- CHAC1 (ChaC glutathione specific gamma-glutamylcyclotransferase 1)
- CCDC92 (coiled-coil domain containing 92)
- DDAH1 (dimethylarginine dimethylaminohydrolase 1)
- TFAP2A (transcription factor AP-2 alpha)
- H4C8 (H4 clustered histone 8)
- MYLIP (myosin regulatory light chain interacting protein)
- TRAK2 (trafficking kinesin protein 2)
- QSOX1 (quiescin sulfhydryl oxidase 1)
- PPP1R15A (protein phosphatase 1 regulatory subunit 15A)
- RHOB (ras homolog family member B)
- H2BC21 (H2B clustered histone 21)
- GPM6B (glycoprotein M6B)
- LRPAP1 (LDL receptor related protein associated protein 1)
- HHEX (hematopoietically expressed homeobox)
- DUSP10 (dual specificity phosphatase 10)
- MAP7 (microtubule associated protein 7)
- H2BC4 (H2B clustered histone 4)
- VCL (vinculin)
- DDX3Y (DEAD-box helicase 3 Y-linked)
- NPIPB3 (nuclear pore complex interacting protein family member B3)
- CIRBP (cold inducible RNA binding protein)
- PLD3 (phospholipase D family member 3)
- CDKN1A (cyclin dependent kinase inhibitor 1A)
- PLCB4 (phospholipase C beta 4)
- ETS2 (ETS proto-oncogene 2, transcription factor)
- DUSP6 (dual specificity phosphatase 6)
- H2BC9 (H2B clustered histone 9)
- ZBTB18 (zinc finger and BTB domain containing 18)
- VNN1 (vanin 1)
- PXDC1 (PX domain containing 1)
- PRKACB (protein kinase cAMP-activated catalytic subunit beta)
- CEMIP (cell migration inducing hyaluronidase 1)
- LPIN1 (lipin 1)
- DNAJC6 (DnaJ heat shock protein family (Hsp40) member C6)
- H1-2 (H1.2 linker histone, cluster member)
- MMP1 (matrix metallopeptidase 1)
- PEG3 (paternally expressed 3)
- DUOX2 (dual oxidase 2)
- BLNK (B cell linker)
- MYO1B (myosin IB)
- OLFM4 (olfactomedin 4)
- TPST2 (tyrosylprotein sulfotransferase 2)
- SLC38A1 (solute carrier family 38 member 1)
- DCN (decorin)
- CCN2 (cellular communication network factor 2)
- HLA-DQA1 (major histocompatibility complex, class II, DQ alpha 1)
- GDPD5 (glycerophosphodiester phosphodiesterase domain containing 5)
- H2BC5 (H2B clustered histone 5)
- TUBB2B (tubulin beta 2B class IIb)
- NPTX2 (neuronal pentraxin 2)
- GADD45B (growth arrest and DNA damage inducible beta)
- RCAN2 (regulator of calcineurin 2)
- NR4A3 (nuclear receptor subfamily 4 group A member 3)
- PLAGL1 (PLAG1 like zinc finger 1)
- H2BC7 (H2B clustered histone 7)
- AKR7A3 (aldo-keto reductase family 7 member A3)
- SLC16A6 (solute carrier family 16 member 6)
- GDF15 (growth differentiation factor 15)
- CCDC85B (coiled-coil domain containing 85B)
- ASMTL (acetylserotonin O-methyltransferase like)
- ATF3 (activating transcription factor 3)
- H2BC12 (H2B clustered histone 12)
- MME (membrane metalloendopeptidase)
- RPS4Y1 (ribosomal protein S4 Y-linked 1)
- MAPRE2 (microtubule associated protein RP/EB family member 2)
- TBX3 (T-box transcription factor 3)
- LGALS4 (galectin 4)
- SOX9 (SRY-box transcription factor 9)
- H2AC6 (H2A clustered histone 6)
- MAFF (MAF bZIP transcription factor F)
- H2BC12L (H2B clustered histone 12 like)
- PNKP (polynucleotide kinase 3'-phosphatase)
- SAT1 (spermidine/spermine N1-acetyltransferase 1)
- IFI6 (interferon alpha inducible protein 6)
- H3C10 (H3 clustered histone 10)
- GSTM3 (glutathione S-transferase mu 3)

Down-regulated or lower (101):
- RBMS1 (RNA binding motif single stranded interacting protein 1)
- PRKCD (protein kinase C delta)
- RAD23B (RAD23 nucleotide excision repair protein B)
- HPGD (15-hydroxyprostaglandin dehydrogenase)
- ADGRG1 (adhesion G protein-coupled receptor G1)
- ESR1 (estrogen receptor 1)
- SERPINA3 (serpin family A member 3)
- ANO1 (anoctamin 1)
- PLAAT4 (phospholipase A and acyltransferase 4)
- PCLAF (PCNA clamp associated factor)
- CXCL14 (C-X-C motif chemokine ligand 14)
- UBE2E1 (ubiquitin conjugating enzyme E2 E1)
- APOBEC3B (apolipoprotein B mRNA editing enzyme catalytic subunit 3B)
- MLLT11 (MLLT11 transcription factor 7 cofactor)
- ICAM3 (intercellular adhesion molecule 3)
- ALDH3A1 (aldehyde dehydrogenase 3 family member A1)
- H4C3 (H4 clustered histone 3)
- POSTN (periostin)
- KRT19 (keratin 19)
- S100A6 (S100 calcium binding protein A6)
- TNC (tenascin C)
- KRT6A (keratin 6A)
- RXRA (retinoid X receptor alpha)
- BST2 (bone marrow stromal cell antigen 2)
- BCHE (butyrylcholinesterase)
- CD58 (CD58 molecule)
- JADE2 (jade family PHD finger 2)
- COPS7A (COP9 signalosome subunit 7A)
- AKR1C3 (aldo-keto reductase family 1 member C3)
- S100A4 (S100 calcium binding protein A4)
- AKR1C1 (aldo-keto reductase family 1 member C1)
- MAL (mal, T cell differentiation protein (MAL blood group))
- SNCA (synuclein alpha)
- S100A2 (S100 calcium binding protein A2)
- CFI (complement factor I)
- CDC42 (cell division cycle 42)
- PLP1 (proteolipid protein 1)
- MUC16 (mucin 16, cell surface associated)
- MAPK13 (mitogen-activated protein kinase 13)
- GPX3 (glutathione peroxidase 3)
- MEIS2 (Meis homeobox 2)
- IL1RN (interleukin 1 receptor antagonist)
- CDH3 (cadherin 3)
- HSPB1 (heat shock protein family B (small) member 1)
- HAS2 (hyaluronan synthase 2)
- CD48 (CD48 molecule)
- RDX (radixin)
- SLC1A3 (solute carrier family 1 member 3)
- RBM47 (RNA binding motif protein 47)
- ALDH1A3 (aldehyde dehydrogenase 1 family member A3)
- C3 (complement C3)
- CST3 (cystatin C)
- IGFBP3 (insulin like growth factor binding protein 3)
- PRDX2 (peroxiredoxin 2)
- AQP3 (aquaporin 3 (Gill blood group))
- PON2 (paraoxonase 2)
- CDC25A (cell division cycle 25A)
- SERPINE2 (serpin family E member 2)
- TF (transferrin)
- SOX4 (SRY-box transcription factor 4)
- MAP4K4 (mitogen-activated protein kinase kinase kinase kinase 4)
- POLE2 (DNA polymerase epsilon 2, accessory subunit)
- SCEL (sciellin)
- NRP1 (neuropilin 1)
- AMIGO2 (adhesion molecule with Ig like domain 2)
- ZFP36L1 (ZFP36 like 1 zinc finger CCCH-type)
- HP (haptoglobin)
- WT1 (WT1 transcription factor)
- LMNB1 (lamin B1)
- HMGA2 (high mobility group AT-hook 2)
- FXYD3 (FXYD domain containing ion transport regulator 3)
- IFI16 (interferon gamma inducible protein 16)
- XIST (X inactive specific transcript)
- HS3ST1 (heparan sulfate-glucosamine 3-sulfotransferase 1)
- MEIS1 (Meis homeobox 1)
- MFAP5 (microfibril associated protein 5)
- CA12 (carbonic anhydrase 12)
- VCAN (versican)
- PSMB8 (proteasome 20S subunit beta 8)
- SPINK1 (serine peptidase inhibitor Kazal type 1)
- VAMP8 (vesicle associated membrane protein 8)
- CLEC2B (C-type lectin domain family 2 member B)
- PODXL (podocalyxin like)
- IL1B (interleukin 1 beta)
- SCNN1A (sodium channel epithelial 1 subunit alpha)
- LIPA (lipase A, lysosomal acid type)
- ZHX2 (zinc fingers and homeoboxes 2)
- FGFBP1 (fibroblast growth factor binding protein 1)
- LOX (lysyl oxidase)
- PBX1 (PBX homeobox 1)
- IL1A (interleukin 1 alpha)
- LTF (lactotransferrin)
- NMI (N-myc and STAT interactor)
- BAD (BCL2 associated agonist of cell death)
- TACSTD2 (tumor associated calcium signal transducer 2)
- LEF1 (lymphoid enhancer binding factor 1)
- KIF14 (kinesin family member 14)
- NREP (neuronal regeneration related protein)
- APOA2 (apolipoprotein A2)
- STEAP1 (STEAP family member 1)
- AKR1C2 (aldo-keto reductase family 1 member C2)
